# BRD-K51575138_TPCA-1_A549_24_h_3.33_um

Organism: Homo sapiens
Source: Harmonizome dataset LINCS L1000 CMAP Signatures of Differentially Expressed Genes for Small Molecules
Set type: small molecule perturbation
Association: gene-small molecule associations by differential expression of gene following small molecule perturbation
Measurement: gene expression by L1000 assay

Increased expression (6):
PEG3, SPINT2, HOMER3, CTSH, MEIS2, 1060P11.3

Decreased expression (13):
- ARL4C (ARF like GTPase 4C)
- CDK6 (cyclin dependent kinase 6)
- COL3A1 (collagen type III alpha 1 chain)
- CXCL1 (C-X-C motif chemokine ligand 1)
- DNAJC12 (DnaJ heat shock protein family (Hsp40) member C12)
- GPM6B (glycoprotein M6B)
- KRT14 (keratin 14)
- PI3 (peptidase inhibitor 3)
- POLG2 (DNA polymerase gamma 2, accessory subunit)
- RUNX3 (RUNX family transcription factor 3)
- TFPI2 (tissue factor pathway inhibitor 2)
- TM4SF1 (transmembrane 4 L six family member 1)
- ZNF185 (zinc finger protein 185 with LIM domain)
